Gene set: phenoxybenzamine-6451
Species: Homo sapiens
Database: Harmonizome dataset CMAP Signatures of Differentially Expressed Genes for Small Molecules
Set type: small molecule perturbation
Association: gene-small molecule associations by differential expression of gene following small molecule perturbation
Measurement: gene expression by microarray

Increased expression (99):
- IRS2 (insulin receptor substrate 2)
- ATF3 (activating transcription factor 3)
- NHLH2 (nescient helix-loop-helix 2)
- MT1HL1 (metallothionein 1H like 1)
- DNAJB4 (DnaJ heat shock protein family (Hsp40) member B4)
- EPM2A (EPM2A glucan phosphatase, laforin)
- PMAIP1 (phorbol-12-myristate-13-acetate-induced protein 1)
- ZNF606 (zinc finger protein 606)
- BEX4 (brain expressed X-linked 4)
- GCLM (glutamate-cysteine ligase modifier subunit)
- DNAJB9 (DnaJ heat shock protein family (Hsp40) member B9)
- MST1 (macrophage stimulating 1)
- TES (testin LIM domain protein)
- POU2F2 (POU class 2 homeobox 2)
- NSUN6 (NOP2/Sun RNA methyltransferase 6)
- SLC30A1 (solute carrier family 30 member 1)
- TNFRSF10C (TNF receptor superfamily member 10c)
- TRIM36 (tripartite motif containing 36)
- NR4A3 (nuclear receptor subfamily 4 group A member 3)
- TNFRSF21 (TNF receptor superfamily member 21)
- TNFRSF10B (TNF receptor superfamily member 10b)
- CDC42EP3 (CDC42 effector protein 3)
- PIGO (phosphatidylinositol glycan anchor biosynthesis class O)
- N4BP2L1 (NEDD4 binding protein 2 like 1)
- KCNAB1 (potassium voltage-gated channel subfamily A regulatory beta subunit 1)
- SLC1A4 (solute carrier family 1 member 4)
- GADD45A (growth arrest and DNA damage inducible alpha)
- CHAC1 (ChaC glutathione specific gamma-glutamylcyclotransferase 1)
- MIR22HG (MIR22 host gene)
- MT2A (metallothionein 2A)
- CREM (cAMP responsive element modulator)
- DUSP1 (dual specificity phosphatase 1)
- ETS2 (ETS proto-oncogene 2, transcription factor)
- MAP1LC3B (microtubule associated protein 1 light chain 3 beta)
- GNRHR (gonadotropin releasing hormone receptor)
- IL6R (interleukin 6 receptor)
- SIRT4 (sirtuin 4)
- MT1X (metallothionein 1X)
- BTG2 (BTG anti-proliferation factor 2)
- POPDC3 (popeye domain cAMP effector 3)
- HERPUD1 (homocysteine inducible ER protein with ubiquitin like domain 1)
- HNRNPM (heterogeneous nuclear ribonucleoprotein M)
- N4BP2L2 (NEDD4 binding protein 2 like 2)
- PRKRIP1 (PRKR interacting protein 1)
- GEM (GTP binding protein overexpressed in skeletal muscle)
- DDIT4 (DNA damage inducible transcript 4)
- RSL1D1 (ribosomal L1 domain containing 1)
- MXD4 (MAX dimerization protein 4)
- OSGIN1 (oxidative stress induced growth inhibitor 1)
- CSRP2 (cysteine and glycine rich protein 2)
- DNAJB1 (DnaJ heat shock protein family (Hsp40) member B1)
- PMFBP1 (polyamine modulated factor 1 binding protein 1)
- SPEF1 (sperm flagellar and cilia associated 1)
- ADPRM (ADP-ribose/CDP-alcohol diphosphatase, manganese dependent)
- HSPA6 (heat shock protein family A (Hsp70) member 6)
- RFPL2 (ret finger protein like 2)
- RGS20 (regulator of G protein signaling 20)
- CDKN1A (cyclin dependent kinase inhibitor 1A)
- CYP1A1 (cytochrome P450 family 1 subfamily A member 1)
- TXNRD1 (thioredoxin reductase 1)
- HSPA13 (heat shock protein family A (Hsp70) member 13)
- ENGASE (endo-beta-N-acetylglucosaminidase)
- FKBP10 (FKBP prolyl isomerase 10)
- AKR1C1 (aldo-keto reductase family 1 member C1)
- LOC157562
- DDIT3 (DNA damage inducible transcript 3)
- MT1G (metallothionein 1G)
- ULBP2 (UL16 binding protein 2)
- EIF2S2 (eukaryotic translation initiation factor 2 subunit beta)
- MT1H (metallothionein 1H)
- RGS2 (regulator of G protein signaling 2)
- HGD (homogentisate 1,2-dioxygenase)
- AKR1C2 (aldo-keto reductase family 1 member C2)
- SLC7A11 (solute carrier family 7 member 11)
- PPP1R15A (protein phosphatase 1 regulatory subunit 15A)
- NR3C1 (nuclear receptor subfamily 3 group C member 1)
- AKAP17A (A-kinase anchoring protein 17A)
- ALDH2 (aldehyde dehydrogenase 2 family member)
- PPP4R3A (protein phosphatase 4 regulatory subunit 3A)
- MT1F (metallothionein 1F)
- TREX1 (three prime repair exonuclease 1)
- RAI2 (retinoic acid induced 2)
- YPEL5 (yippee like 5)
- DUSP4 (dual specificity phosphatase 4)
- RNF19B (ring finger protein 19B)
- MAFF (MAF bZIP transcription factor F)
- HMOX1 (heme oxygenase 1)
- UNKL (unk like zinc finger)
- ERO1B (endoplasmic reticulum oxidoreductase 1 beta)
- FLJ42627 (uncharacterized LOC645644)
- FAS (Fas cell surface death receptor)
- ZNF137P (zinc finger protein 137, pseudogene)
- INHBE (inhibin subunit beta E)
- HBEGF (heparin binding EGF like growth factor)
- MTHFD2L (methylenetetrahydrofolate dehydrogenase (NADP+ dependent) 2 like)
- NR4A2 (nuclear receptor subfamily 4 group A member 2)
- FOSL1 (FOS like 1, AP-1 transcription factor subunit)
- ZNF432 (zinc finger protein 432)
- JMJD6 (jumonji domain containing 6, arginine demethylase and lysine hydroxylase)

Decreased expression (99):
ACKR3, ALG12, ANK3, ARID5B, ARRB2, ATAD5, B3GNT1, BCL11B, BRINP3, C1orf159, CAMKMT, CHML, CINP, CISH, CTC1, CTDSP1, DFFB, DNAJA4, E2F8, ESRP2, FAR2, FBXO5, FCHSD2, FUT8, FZD2,
FZD4, GHR, GLI3, GUSBP3, H1-3, H1-5, HTR1E, ITPKB, KCNN4, KIF23, LCP1, LGR4, LMCD1, LOC390998, LRP5, MAGI1, MCM10, MEIS1, METTL1, MMACHC, MXD3, NCAM2, NCAPH, NDC80, NDE1,
NEK11, OLFML2A, OSGEPL1, P2RY2, PARD6A, PECR, PHACTR4, PHC1, PKIA, PMCHL1, PPP4R3B, PRR15L, PRR3, RBL1, RHPN1-AS1, RIN2, RNF121, RTL10, RUNDC3B, SASH1, SLC26A2, SLC6A14, SSBP2, STARD13, STON1,
SUZ12P1, SYTL2, TAOK3, TARP, THNSL1, TMEM223, TRAF5, TRAPPC14, TRIM45, TTBK2, TTC28, TWF2, TXNIP, UBTF, USP18, VASH1, WDR62, XRCC3, YEATS4, ZC3H3, ZDHHC14, ZMYM3, ZNF248, ZNF586
